lorglumide-5254
Homo sapiens, Enrichr library Old CMAP

Set type: genes differentially expressed after treatment with a drug or compound
Resource: http://www.broadinstitute.org/cmap/

Up-regulated or higher (100):
ACSL5, AGAP2, AMPD1, ARAP1, ARC, ARID3B, ARNT, ARTN, ASCL1, ATAT1, AXIN1, BAIAP3, BCAM, BICC1, BIRC7, CACNB3, CACNG1, CDKN1C, CES3, CHST4, CIC, COL10A1, CORO2B, CUEDC1, CYLD,
CYP2W1, CYP3A5, CYP4A22, DMXL2, EFR3B, EFS, EGR3, ENPP2, EPHA5, FGF6, FLJ22184, FMO5, GGT1, GHRHR, GPR20, GRM4, HDAC7, HEMK1, HFE, HOXC4, HTR1E, HYAL3, INHBA, INHBE, INTS15,
KCNMA1, KIR2DS1, KSR1, LBP, LOC100129656, LOC100288496, MEGF8, MMP14, MST1, MYBL1, MYH15, N4BP2L1, NDUFA2, NF1, NFATC1, NHERF2, PCDHGA8, PCDHGC3, PDLIM5, PILRA, PLEK, PON3, PPARD, PRB1, PRY,
QTGAL, RAB2A, RAPGEFL1, RGS10, RNASE2, RPL23AP53, SEMA3G, SERHL2, SLC6A16, SNCA, SORBS1, SRF, SSX3, STAB2, STOML1, SYNGR4, SYT11, TAFAZZIN, TENT5C, TMOD2, UNC119, VCAN, VN1R1, ZDHHC14, ZNF154

Down-regulated or lower (100):
- ABCA7 (ATP binding cassette subfamily A member 7)
- ACTG2 (actin gamma 2, smooth muscle)
- ADAM15 (ADAM metallopeptidase domain 15)
- AGPAT3 (1-acylglycerol-3-phosphate O-acyltransferase 3)
- ARHGAP45 (Rho GTPase activating protein 45)
- ARRB1 (arrestin beta 1)
- ATP6V1G2 (ATPase H+ transporting V1 subunit G2)
- BCKDHA (branched chain keto acid dehydrogenase E1 subunit alpha)
- BTF3P12 (basic transcription factor 3 pseudogene 12)
- CAMK4 (calcium/calmodulin dependent protein kinase IV)
- CCDC186 (coiled-coil domain containing 186)
- CCDC6 (coiled-coil domain containing 6)
- CCDC68 (coiled-coil domain containing 68)
- CGA (glycoprotein hormones, alpha polypeptide)
- CHRM3 (cholinergic receptor muscarinic 3)
- CLBA1 (clathrin binding box of aftiphilin containing 1)
- CLCF1 (cardiotrophin like cytokine factor 1)
- CLCN5 (Cl-/H+ antiporter 5)
- CLDN1 (claudin 1)
- COPZ2 (coat protein complex I subunit zeta 2)
- CTSV (cathepsin V)
- CXXC4 (CXXC finger protein 4)
- DGAT1 (diacylglycerol O-acyltransferase 1)
- DRC9 (dynein regulatory complex subunit 9)
- EHMT1 (euchromatic histone lysine methyltransferase 1)
- ENTPD7 (ectonucleoside triphosphate diphosphohydrolase 7)
- EPB41L5 (erythrocyte membrane protein band 4.1 like 5)
- EPHX2 (epoxide hydrolase 2)
- FAM184A (family with sequence similarity 184 member A)
- FGF13 (fibroblast growth factor 13)
- FRMD1 (FERM domain containing 1)
- GABRB2 (gamma-aminobutyric acid type A receptor subunit beta2)
- GK3 (glycerol kinase 3)
- GNA13 (G protein subunit alpha 13)
- GPX2 (glutathione peroxidase 2)
- GTF2I (general transcription factor IIi)
- H2AC8 (H2A clustered histone 8)
- ID1 (inhibitor of DNA binding 1)
- IFI6 (interferon alpha inducible protein 6)
- INCENP (inner centromere protein)
- ING4 (inhibitor of growth family member 4)
- KCTD7 (potassium channel tetramerization domain containing 7)
- KITLG (KIT ligand)
- LIME1 (Lck interacting transmembrane adaptor 1)
- LINC03124 (long independently transcribed non-coding RNA 3124)
- LMAN1 (lectin, mannose binding 1)
- LMNB1 (lamin B1)
- LOC100288387
- LOC220594
- LRRC37A3 (leucine rich repeat containing 37 member A3)
- MANBA (mannosidase beta)
- MAP3K2 (mitogen-activated protein kinase kinase kinase 2)
- MAST3 (microtubule associated serine/threonine kinase 3)
- MDM4 (MDM4 regulator of p53)
- MFAP2 (microfibril associated protein 2)
- MUC3A (mucin 3A, cell surface associated)
- NACA2 (nascent polypeptide associated complex subunit alpha 2)
- NEUROD4 (neuronal differentiation 4)
- NKX3-2 (NK3 homeobox 2)
- NOS1AP (nitric oxide synthase 1 adaptor protein)
- NR1D2 (nuclear receptor subfamily 1 group D member 2)
- OAS3 (2'-5'-oligoadenylate synthetase 3)
- OVOL1 (ovo like transcriptional repressor 1)
- PARD6B (par-6 family cell polarity regulator beta)
- PARPBP (PARP1 binding protein)
- PCDHA5 (protocadherin alpha 5)
- PIGH (phosphatidylinositol glycan anchor biosynthesis class H)
- PIGQ (phosphatidylinositol glycan anchor biosynthesis class Q)
- PLA2G3 (phospholipase A2 group III)
- PLCG1 (phospholipase C gamma 1)
- PLPP2 (phospholipid phosphatase 2)
- PMCH (pro-melanin concentrating hormone)
- POMT2 (protein O-mannosyltransferase 2)
- PPP1R9A (protein phosphatase 1 regulatory subunit 9A)
- PTGER2 (prostaglandin E receptor 2)
- PTK6 (protein tyrosine kinase 6)
- R3HCC1L (R3H domain and coiled-coil containing 1 like)
- RAB3D (RAB3D, member RAS oncogene family)
- RAC3 (Rac family small GTPase 3)
- RASSF8 (Ras association domain family member 8)
- RFTN1 (raftlin, lipid raft linker 1)
- RNF126P1 (ring finger protein 126 pseudogene 1)
- RRAGB (Ras related GTP binding B)
- SCYL2 (SCY1 like pseudokinase 2)
- SENP7 (SUMO specific peptidase 7)
- SLC39A1 (solute carrier family 39 member 1)
- SP1 (Sp1 transcription factor)
- ST3GAL5 (ST3 beta-galactoside alpha-2,3-sialyltransferase 5)
- STON1 (stonin 1)
- STX1A (syntaxin 1A)
- SYNC (syncoilin, intermediate filament protein)
- TANC2 (tetratricopeptide repeat, ankyrin repeat and coiled-coil containing 2)
- TSPAN1 (tetraspanin 1)
- TTC4 (tetratricopeptide repeat domain 4)
- UBE2NL (ubiquitin conjugating enzyme E2 N like (gene/pseudogene))
- VPS50 (VPS50 subunit of EARP/GARPII complex)
- ZNF442 (zinc finger protein 442)
- ZNF606 (zinc finger protein 606)
- ZNF675 (zinc finger protein 675)
- ZNF750 (zinc finger protein 750)
